Organism: Homo sapiens
Source: Enrichr library LINCS L1000 Chem Pert Consensus Sigs
Set type: genes differentially expressed after treatment with a drug or compound
Resource: https://maayanlab.cloud/sigcom-lincs/#/Download

Up-regulated or higher (248):
MTCL1, LRRC15, JADE3, SLC12A7, GDF15, EMP2, PRKCH, CTSH, IGF2R, QPRT, TRIO, LPCAT1, SC5D, PRSS8, OGN, ZFP36L1, COX7A1, NEU1, POU2AF1, NEFH, HSD17B7, COQ8A, SRD5A1, FADS2, TMEM135,
RABAC1, IRS1, CSTB, RAB13, FBLN1, CDK2AP2, MYL2, XPOT, ERG28, HMGCS1, SYT1, CEBPB, PLPP3, CUX2, RDH11, APOLD1, CORO1A, ABHD4, KLHL41, RAB6A, LSAMP, CHI3L1, BNIP3L, BEX1, ACTA1,
TSKU, KRT14, HMOX1, MAFB, PPM1H, PCP4, DNAJB6, TMEM41B, CDK19, FABP5, CAPG, RAP1GAP, AGR2, CCL20, PITPNC1, MXRA7, TSPAN8, ACAT2, GPX4, CXADR, GPRC5A, ANOS1, CXCL5, CLDN5, ADIPOR2,
SERPINH1, HMG20B, ENPP1, ALCAM, SPOCK1, DCLK1, PJA1, CTH, C2CD2, COL16A1, PIR, FASN, INSIG1, MYBPC1, COL5A2, PDE4DIP, FN1, VWF, TNS3, TGIF1, ELOVL4, SEMA6A, CHST15, ACSL3, ALDOC,
ARG2, FDPS, CLTC, GM2A, FADS1, SMCO4, PDCD6, PTPRE, AP3S1, VAT1, CRYBG1, LSS, GRN, NSDHL, GPR143, TFF3, DPYSL2, CTSK, APOD, SFRP4, PTN, MB, CTSL, KRT15, GRP,
MKNK2, ELOVL5, MAGED1, SLC2A6, GAL, NPC2, RAP2A, TPP1, CDKN1B, ARHGEF7, ZHX2, SCGB2A2, DNTT, CXCL13, ME1, SLC7A11, SCML1, MMP3, ASCL1, NPIPA1, MLPH, PLPP2, FGG, GPNMB, SCD,
HOPX, MAGED2, MTHFD2, ANXA5, ORAI3, PVALB, TNNT1, MVD, TIMP1, SCUBE2, TENT4A, BCAT1, MME, CKM, EBP, ARMCX1, LPIN1, DHRS2, SQLE, FDFT1, HMGCR, TFPI, LRP4, NUPR1, TMT1A,
PLAAT3, DHCR24, BCL6, IDH1, CCL5, PANK3, NPC1, DBI, BASP1, VPREB1, FABP4, LDLR, NKG7, PNPLA3, ACACA, GPR137B, TM7SF2, TRIB3, COL14A1, ZBED1, HBP1, GYG2, ATP9A, PSPH, ERP29,
MZB1, DDIT4, ELOVL6, SORD, THBS4, CD99, RAB15, GPC3, RPS6KA2, SERINC5, CLGN, PDGFRL, GBP2, ADGRG2, S100P, PGD, CYP51A1, SPINK1, ENOPH1, ITPR3, SLC7A1, MSMO1, PLXND1, DDIT3, ISG20,
LIPG, LIPA, MNT, ICE1, SPRED2, IFI30, TBX3, PTPRCAP, DHCR7, CALCA, IDI1, TTN, FABP7, INSIG2, PAPSS2, TYRP1, MREG, RARRES2, TMEM97, CD79A, SPRY1, KLHDC2, BACE2

Down-regulated or lower (247):
ADAM19, PSMD6, EIF5, RRS1, CCN2, SRSF10, CHD7, WT1, RAD51C, CHGB, CHN1, PTPRN2, HLA-DQA1, PRG2, PON2, TOR1A, CIAO1, DDX21, CSPP1, MRPS28, HOXB6, CHPT1, PCK1, RIOX2, MUC16,
NUP205, DLX2, PLXNA2, AKT3, CLC, PON3, MRPS2, PNO1, HBD, KLF9, ENDOD1, DRC9, GCFC2, CEP70, TMEM14B, RCAN2, PLTP, CALD1, SERPINE2, KRT7, UPK1B, NOP56, COPS5, HSP90AA1, LRRN3,
PPP1R15A, TXNDC9, MRPL12, GALC, FOSB, EMX2, MS4A12, RGCC, FAM3C, SELENBP1, DLST, EFNB2, CFAP20, RAD23B, PCNA, CHL1, ZSCAN18, ELANE, VPS28, CYTIP, RRP8, CTSC, LY75, EPHX2, GPR171,
IARS2, CTPS1, CNN3, CITED2, SDC2, HIGD1A, MARCKS, PRDX2, PNMA8A, NOP16, KLF4, ELP1, GRIA2, F2RL1, AQP8, SLIRP, MAP7, MRPL42, CXCL12, RPP40, EFHD1, ZWINT, MAGEA6, LIF, GBA3,
CFAP298, VTI1B, STAP1, CYP2A6, HSD11B2, SSBP1, CCND1, GNAQ, ITGA4, DMD, CRIP2, CNR1, SUN1, PTP4A1, CDC42EP4, EIF3M, ALDOB, DLD, GNA15, LTF, PTX3, VRK1, NOLC1, MYBL1, CYTL1,
RNF138, BOP1, SRSF1, MED24, PLAGL1, RRP12, ODC1, DSP, TPD52L1, FOXG1, ACTN1, SERPINE1, CD59, CCDC47, GATM, PITX1, CRISP3, DHRS9, ADAM28, ALDH1A1, HLA-DRB1, TNFRSF12A, SETD6, BEX4, RGS4,
SUCLG2, TFPI2, MCOLN1, TNC, ZFAND1, FBLN5, PER2, MRPL15, JUN, FGFR3, SSX2IP, SAMSN1, GPR183, LRRFIP1, EIF5B, DLC1, POGLUT1, BPHL, MIS18A, SIK1, ZYX, GLIPR1, CDC20, CXCL8, ARFGEF1,
HOXB2, SLC4A4, NOL6, UBE2E3, MAMLD1, MTA1, GTPBP4, BTG3, ARMC1, BRD4, LPXN, LMO4, ESRP1, SLC44A4, SLC27A2, CDC42EP3, ID1, NDRG2, NFATC3, LAPTM4B, EEF1E1, PRAME, PTGER2, PABPC4, THOC7,
STX1A, COG5, CA2, RND3, TPRKB, DNASE1L3, IGFBP5, PLEKHA1, RMDN1, TREM1, RPL10, PRKACB, HSPA4, EHF, RPF1, HBEGF, MYCBP, SLC26A2, EREG, FOXC1, DHRS11, ASRGL1, CIAPIN1, ANXA1, ANPEP,
ZNF239, SLC3A1, FAM171A1, KLHDC8A, JAG1, RAD23A, SMURF1, MAGEA3, THBS1, LACTB2, RRP15, INAVA, PHLDA1, ZNF654, ARPP19, PDLIM2, IGFBP2, CYC1, MPO, GADD45B, HPRT1, C1QBP

Gene set: Clemastine
